Organism: Mus musculus
Source: Enrichr library HDSigDB Mouse 2021
Set type: gene signatures collected for Huntington's disease research
Resource: https://www.hdinhd.org/

Genes (90):
- Abca7 (ATP-binding cassette, sub-family A member 7)
- Acot7 (acyl-CoA thioesterase 7)
- Acy3 (aminoacylase 3)
- Aff1 (AF4/FMR2 family, member 1)
- Aida (axin interactor, dorsalization associated)
- Anln (anillin, actin binding protein)
- Bahcc1 (BAH domain and coiled-coil containing 1)
- Barx1 (BarH-like homeobox 1)
- Bex1 (brain expressed X-linked 1)
- Bex6 (brain expressed family member 6)
- Brf2 (BRF2, RNA polymerase III transcription initiation factor 50kDa subunit)
- Cbx8 (chromobox 8)
- Cct3 (chaperonin containing TCP1 subunit 3)
- Cd82 (CD82 antigen)
- Cdc37l1 (cell division cycle 37-like 1)
- Cdhr1 (cadherin-related family member 1)
- Cib2 (calcium and integrin binding family member 2)
- Copg1 (coatomer protein complex, subunit gamma 1)
- Cpne4 (copine IV)
- Cpne6 (copine VI)
- Dyrk1b (dual-specificity tyrosine phosphorylation regulated kinase 1b)
- Echdc2 (enoyl Coenzyme A hydratase domain containing 2)
- Eif4e3 (eukaryotic translation initiation factor 4E member 3)
- En2 (engrailed 2)
- Enpp6 (ectonucleotide pyrophosphatase/phosphodiesterase 6)
- F2r (coagulation factor II thrombin receptor)
- Faf1 (Fas-associated factor 1)
- Fam50a (family with sequence similarity 50, member A)
- Fbl (fibrillarin)
- Fkbp14 (FK506 binding protein 14)
- Flot1 (flotillin 1)
- Fmo1 (flavin containing monooxygenase 1)
- Gbx2 (gastrulation brain homeobox 2)
- Ggact (gamma-glutamylamine cyclotransferase)
- Gnas (GNAS complex locus)
- Gng4 (guanine nucleotide binding protein (G protein), gamma 4)
- Gspt2 (G1 to S phase transition 2)
- Hap1 (huntingtin-associated protein 1)
- Hexim1 (hexamethylene bis-acetamide inducible 1)
- Hoxb5 (homeobox B5)
- Hoxc6 (homeobox C6)
- Hsp90ab1 (heat shock protein 90 alpha (cytosolic), class B member 1)
- Hspb3 (heat shock protein family B (small) member 3)
- Itgb4 (integrin beta 4)
- Jmjd6 (jumonji domain containing 6)
- Kiz (kizuna centrosomal protein)
- Mast1 (microtubule associated serine/threonine kinase 1)
- Meis1 (Meis homeobox 1)
- Mns1 (meiosis-specific nuclear structural protein 1)
- Msrb2 (methionine sulfoxide reductase B2)
- Ncdn (neurochondrin)
- Nod1 (nucleotide-binding oligomerization domain containing 1)
- Nqo2 (N-ribosyldihydronicotinamide quinone reductase 2)
- Onecut2 (one cut domain, family member 2)
- Pdcd2 (programmed cell death 2)
- Pmm2 (phosphomannomutase 2)
- Pnma3 (paraneoplastic antigen MA3)
- Pou4f1 (POU domain, class 4, transcription factor 1)
- Prmt2 (protein arginine N-methyltransferase 2)
- Psip1 (PC4 and SFRS1 interacting protein 1)
- Psme1 (proteasome (prosome, macropain) activator subunit 1 (PA28 alpha))
- Ptpro (protein tyrosine phosphatase receptor type O)
- Rasgrf1 (RAS protein-specific guanine nucleotide-releasing factor 1)
- Rbm28 (RNA binding motif protein 28)
- Rem2 (rad and gem related GTP binding protein 2)
- Rit2 (Ras-like without CAAX 2)
- Rnpep (arginyl aminopeptidase (aminopeptidase B))
- Rprm (reprimo, TP53 dependent G2 arrest mediator candidate)
- Samd14 (sterile alpha motif domain containing 14)
- Skap2 (src family associated phosphoprotein 2)
- Slc25a38 (solute carrier family 25, member 38)
- Smoc1 (SPARC related modular calcium binding 1)
- Sostdc1 (sclerostin domain containing 1)
- Spsb1 (splA/ryanodine receptor domain and SOCS box containing 1)
- Srsf12 (serine and arginine-rich splicing factor 12)
- Sumf2 (sulfatase modifying factor 2)
- Syngr3 (synaptogyrin 3)
- Tal1 (T cell acute lymphocytic leukemia 1)
- Tmem43 (transmembrane protein 43)
- Tpm3 (tropomyosin 3, gamma)
- Trmt2b (TRM2 tRNA methyltransferase 2B)
- Twist1 (twist basic helix-loop-helix transcription factor 1)
- Txnrd2 (thioredoxin reductase 2)
- Vwc2l (von Willebrand factor C domain-containing protein 2-like)
- Wdr6 (WD repeat domain 6)
- Wt1 (WT1 transcription factor)
- Wtip (WT1 interacting protein)
- Xpa (xeroderma pigmentosum, complementation group A)
- Zc3h10 (zinc finger CCCH type containing 10)
- Zfhx3 (zinc finger homeobox 3)

Set: Genes Up-Regulated In Expression In Cortex Of 7 Mon BACHD-deltaN17 HD Mice GSE64386
Study: GSE64386
